Gene list: Resveratrol_NCI-H1573
Species: Homo sapiens
Database: Harmonizome dataset Tahoe Therapeutics Tahoe 100M Perturbation Atlas
Description: Resveratrol perturbation in NCI-H1573 cell line (Tahoe Therapeutics)
Set type: drug perturbation
Association: gene-drug perturbation associations by differential expression of gene following drug perturbation
Measurement: gene expression by RNA-seq

Increased expression (100):
- EGFR (epidermal growth factor receptor)
- GAPDH (glyceraldehyde-3-phosphate dehydrogenase)
- GPRC5A (G protein-coupled receptor class C group 5 member A)
- CEACAM6 (CEA cell adhesion molecule 6)
- PITPNC1 (phosphatidylinositol transfer protein cytoplasmic 1)
- THSD4 (thrombospondin type 1 domain containing 4)
- CEACAM5 (CEA cell adhesion molecule 5)
- FTH1 (ferritin heavy chain 1)
- S100A10 (S100 calcium binding protein A10)
- CEMIP (cell migration inducing hyaluronidase 1)
- SMAD3 (SMAD family member 3)
- IGFBP3 (insulin like growth factor binding protein 3)
- EFNA5 (ephrin A5)
- TANC2 (tetratricopeptide repeat, ankyrin repeat and coiled-coil containing 2)
- IMMP2L (inner mitochondrial membrane peptidase subunit 2)
- CAV2 (caveolin 2)
- CAV1 (caveolin 1)
- RNF213 (ring finger protein 213)
- SAMD4A (sterile alpha motif domain containing 4A)
- BACE2 (beta-secretase 2)
- EIF2AK2 (eukaryotic translation initiation factor 2 alpha kinase 2)
- CCSER1 (coiled-coil serine rich protein 1)
- LOC112694756 (uncharaterized LOC112694756)
- CD55 (CD55 molecule (Cromer blood group))
- PARP14 (poly(ADP-ribose) polymerase family member 14)
- ARIH1 (ariadne RBR E3 ubiquitin protein ligase 1)
- EPAS1 (endothelial PAS domain protein 1)
- MX1 (MX dynamin like GTPase 1)
- PHLDA1 (pleckstrin homology like domain family A member 1)
- FNDC3B (fibronectin type III domain containing 3B)
- VEGFC (vascular endothelial growth factor C)
- SOD2 (superoxide dismutase 2)
- AGAP1 (ArfGAP with GTPase domain, ankyrin repeat and PH domain 1)
- AKAP12 (A-kinase anchoring protein 12)
- ASAP1 (ArfGAP with SH3 domain, ankyrin repeat and PH domain 1)
- IGFBP5 (insulin like growth factor binding protein 5)
- HERC4 (HECT and RLD domain containing E3 ubiquitin protein ligase 4)
- LDHA (lactate dehydrogenase A)
- ZMYND8 (zinc finger MYND-type containing 8)
- ACTG1 (actin gamma 1)
- PYGL (glycogen phosphorylase L)
- MBNL2 (muscleblind like splicing regulator 2)
- KCNMA1 (potassium calcium-activated channel subfamily M alpha 1)
- ENO1 (enolase 1)
- RAD51B (RAD51 paralog B)
- FOS (Fos proto-oncogene, AP-1 transcription factor subunit)
- TRAPPC9 (trafficking protein particle complex subunit 9)
- TMEM45B (transmembrane protein 45B)
- FOXP1 (forkhead box P1)
- PACS1 (phosphofurin acidic cluster sorting protein 1)
- OAS3 (2'-5'-oligoadenylate synthetase 3)
- PTPRM (protein tyrosine phosphatase receptor type M)
- NFKBIZ (NFKB inhibitor zeta)
- FOSB (FosB proto-oncogene, AP-1 transcription factor subunit)
- BABAM2 (BRISC and BRCA1 A complex member 2)
- DDX60 (DExD/H-box helicase 60)
- EGR1 (early growth response 1)
- SLCO4A1 (solute carrier organic anion transporter family member 4A1)
- TRIO (trio Rho guanine nucleotide exchange factor)
- BIRC3 (baculoviral IAP repeat containing 3)
- TMTC2 (transmembrane O-mannosyltransferase targeting cadherins 2)
- SHANK2 (SH3 and multiple ankyrin repeat domains 2)
- GPC5 (glypican 5)
- CCND1 (cyclin D1)
- TPM4 (tropomyosin 4)
- AHNAK (AHNAK nucleoprotein)
- CUX1 (cut like homeobox 1)
- PARP9 (poly(ADP-ribose) polymerase family member 9)
- LGALS12 (galectin 12)
- NR3C1 (nuclear receptor subfamily 3 group C member 1)
- CABLES1 (Cdk5 and Abl enzyme substrate 1)
- DOCK1 (dedicator of cytokinesis 1)
- DISC1 (DISC1 scaffold protein)
- IGF1R (insulin like growth factor 1 receptor)
- PKM (pyruvate kinase M1/2)
- EPS8 (EGFR pathway substrate 8, signaling adaptor)
- SP100 (SP100 nuclear body protein)
- CCDC91 (coiled-coil domain containing 91)
- KRT18 (keratin 18)
- STAT3 (signal transducer and activator of transcription 3)
- ANAPC16 (anaphase promoting complex subunit 16)
- PSEN1 (presenilin 1)
- EDIL3 (EGF like and discoidin domains 3)
- TNFAIP8 (TNF alpha induced protein 8)
- LPP (LIM domain containing preferred translocation partner in lipoma)
- PDXDC1 (pyridoxal dependent decarboxylase domain containing 1)
- USO1 (USO1 vesicle transport factor)
- AFF1 (ALF transcription elongation factor 1)
- MAML2 (mastermind like transcriptional coactivator 2)
- PMP22 (peripheral myelin protein 22)
- TXNIP (thioredoxin interacting protein)
- PCBP2 (poly(rC) binding protein 2)
- ICA1 (islet cell autoantigen 1)
- IFI44L (interferon induced protein 44 like)
- NIBAN2 (niban apoptosis regulator 2)
- CRYBG3 (crystallin beta-gamma domain containing 3)
- INTS6 (integrator complex subunit 6)
- ZSWIM6 (zinc finger SWIM-type containing 6)
- SHB (SH2 domain containing adaptor protein B)
- CELSR1 (cadherin EGF LAG seven-pass G-type receptor 1)

Decreased expression (100):
TXNRD1 ERO1A LAMC2 TOP1 NDRG1 PRRC2C LAMA4 NAMPT SPAG9 TMSB10 FTL HSPA5 RBM39 PPFIA1 MT2A ELL2 TES LRP1B H1-0 CAMTA1 ITGB1 MKI67 TPT1 ZFC3H1 RPS3
RICTOR OSMR SEC61G RTN4 HNRNPU GSK3B TMEM165 ZC3H11A PPP6R3 PTMA BRWD3 PTGS2 PUM2 NABP1 JMJD1C DNAJC3 PGK1 LAMB3 GRAMD1B RUNX1 PTPN12 ANKRD11 LMO7 BRWD1 SLC7A11
ARGLU1 DDX5 SON USP34 WDR45B TSC22D2 ZFAND6 BLZF1 LANCL2 CCNL1 USP53 SLC38A1 RBPJ ARHGAP32 KMT2E SYAP1 RABGEF1 ANKRD17 OGA UVRAG SRGAP1 FZR1 RAP1B NPTN RAB1A
CSNK1A1 ANKHD1 SETD5 UBA6 WASF2 UBE2D3 CLTC PNISR TAF1D CANX DSCAM ZMYM2 RAB7A NIPBL LUC7L3 NFAT5 CES1 ASH1L ATP2B1 VCL ARID2 SEPTIN10 DDX17 STRN3 OGT
